# CRCGN016_MCF10A.TP53.M_24H:G19

Organism: Homo sapiens
Source: Harmonizome dataset Carcinogenome Chemical Perturbation Carcinogenicity Signatures
Set type: small molecule perturbation
Association: gene-small molecule perturbation associations by differential expression of gene following small molecule perturbation
Measurement: gene expression by L1000 assay

2-amino-5-nitrothiazole 96.3 um perturbation at 24 h in MCF10A.TP53.M (Carcinogenome)

Increased expression (5):
- GPER1 (G protein-coupled estrogen receptor 1)
- SNAP25 (synaptosome associated protein 25)
- TBPL1 (TATA-box binding protein like 1)
- TXNRD1 (thioredoxin reductase 1)
- SLC1A4 (solute carrier family 1 member 4)

Decreased expression (9):
TUBA4A, CTNND1, CD44, MSN, C2CD5, RBM34, KDM3A, IGFBP7, PSIP1
